Gene set: CPC005 HA1E 6H-manumycin a-10.0
Species: Homo sapiens
Database: Enrichr library LINCS L1000 Chem Pert
Set type: genes differentially expressed after treatment with a drug or compound
Resource: https://clue.io/

Up-regulated or higher (133):
ACTG1, ADAMTS7, ADH5, AFF1, AGO2, AGRN, AKAP8L, AKAP9, AKR1B1, AOX1, AP2S1, AQP1, ARHGAP33, ARHGAP35, ATP2B3, ATP5MJ, ATP6V0A1, AURKA, BATF, BCL6, BSPRY, BTF3P11, CA4, CACNA1I, CACNB2,
CALU, CASP1, CCL17, CD4, CD44, CDC14B, CEP76, COIL, CPD, CTF1, CTNNAL1, DDX31, DGAT1, DICER1, DLEC1, DLGAP2, DPF2, DTNB, EBLN2, EN1, ENDOU, ENPP1, ENTREP3, EPS8, ERG,
ESR1, FAM149B1, FBXL12, FBXO9, FN1, FOXC2, GRIK1, GTF2E2, HACL2, HDAC6, HDGFL3, HEMK1, HLA-DRA, HMGA2, HNF4G, HSP90B1, HSPH1, HUNK, HUS1, IFI44L, IGFBP1, IGHM, IL16, IL17RC, INVS,
ITGB3, ITGB4, JMJD7, KANSL2, KAZALD1, KCNA2, KCNJ12, KDM4A, KDM4C, KHDRBS1, KNL1, LAP3, LDLR, LDLRAP1, LOX, MELK, MNAT1, NCR3, NOL3, NPBWR2, NPRL2, NR0B1, NR0B2, NR2F6, NR4A3,
NREP, NRXN3, OAT, OPRM1, PAX4, PGAM1, PLCB3, PLCE1, PMAIP1, PMP22, PNLIPRP2, PPP1CA, PPP2R5D, PRPF18, PTK2B, PTMA, RAD50, RASGRF1, REEP5, RNF34, ST3GAL6, SYNRG, TAF1A, TAF4, TAPBPL,
TBC1D1, TCP10L3, TDRD3, TMEM97, UBE2C, UBQLN2, WASHC3, ZNF586

Down-regulated or lower (51):
- FGFR1 (fibroblast growth factor receptor 1)
- TIMELESS (timeless circadian regulator)
- ISL1 (ISL LIM homeobox 1)
- CBLB (Cbl proto-oncogene B)
- SLC75A1 (solute carrier family 75 member 1)
- HCG4B (HLA complex group 4B)
- CEP97 (centrosomal protein 97)
- LYRM1 (LYR motif containing 1)
- GP9 (glycoprotein IX platelet)
- CPNE3 (copine 3)
- BBS4 (Bardet-Biedl syndrome 4)
- ADGRF5 (adhesion G protein-coupled receptor F5)
- DOK4 (docking protein 4)
- TP53BP1 (tumor protein p53 binding protein 1)
- ILK (integrin linked kinase)
- CEACAM1 (CEA cell adhesion molecule 1)
- PCNX4 (pecanex 4)
- CREB1 (cAMP responsive element binding protein 1)
- CCDC33 (coiled-coil domain containing 33)
- CALR (calreticulin)
- JMJD6 (jumonji domain containing 6, arginine demethylase and lysine hydroxylase)
- RAC2 (Rac family small GTPase 2)
- HEBP1 (heme binding protein 1)
- TGFBR2 (transforming growth factor beta receptor 2)
- BABAM2 (BRISC and BRCA1 A complex member 2)
- PTPRF (protein tyrosine phosphatase receptor type F)
- IPO13 (importin 13)
- EGFR (epidermal growth factor receptor)
- GM2A (ganglioside GM2 activator)
- DNASE1L1 (deoxyribonuclease 1 like 1)
- DHRS2 (dehydrogenase/reductase 2)
- ASF1B (anti-silencing function 1B histone chaperone)
- HMGN2 (high mobility group nucleosomal binding domain 2)
- COPE (coat protein complex I subunit epsilon)
- WDR26 (WD repeat domain 26)
- PIK3R4 (phosphoinositide-3-kinase regulatory subunit 4)
- CAMK1G (calcium/calmodulin dependent protein kinase IG)
- DCP1A (decapping mRNA 1A)
- ARHGEF16 (Rho guanine nucleotide exchange factor 16)
- ASAP3 (ArfGAP with SH3 domain, ankyrin repeat and PH domain 3)
- DAXX (death domain associated protein)
- ACOX1 (acyl-CoA oxidase 1)
- ARID5B (AT-rich interaction domain 5B)
- ASB6 (ankyrin repeat and SOCS box containing 6)
- MYDGF (myeloid derived growth factor)
- APOOL (apolipoprotein O like)
- IGF2R (insulin like growth factor 2 receptor)
- FDFT1 (farnesyl-diphosphate farnesyltransferase 1)
- GOLPH3 (golgi phosphoprotein 3)
- RADX (RPA1 related single stranded DNA binding protein, X-linked)
- RAE1 (ribonucleic acid export 1)
